# GSE200189,GSE200255 1 V 4 COCAINE MOUSE

Organism: Mus musculus
Source: Enrichr library RummaGEO DrugPerturbations 2025
Set type: genes differentially expressed after treatment with a drug or compound
Resource: https://rummageo.com/

Up-regulated or higher (8):
Baiap2l1, Glo1, Col6a6, Cacng6, Dnah8, Pet117, Rdh13, Wbp11

Down-regulated or lower (5):
Cep63, Eps8l1, Rimklb, Rps18, Mrpl3

Study: GSE200189, GSE200255
